Glycyrrhizic acid_NCI-H1573
Homo sapiens, Harmonizome dataset Tahoe Therapeutics Tahoe 100M Perturbation Atlas

Glycyrrhizic acid perturbation in NCI-H1573 cell line (Tahoe Therapeutics)

Set type: drug perturbation
Association: gene-drug perturbation associations by differential expression of gene following drug perturbation
Measurement: gene expression by RNA-seq

Increased expression (100):
- EGFR (epidermal growth factor receptor)
- PTPRM (protein tyrosine phosphatase receptor type M)
- ASPH (aspartate beta-hydroxylase)
- CEACAM6 (CEA cell adhesion molecule 6)
- THSD4 (thrombospondin type 1 domain containing 4)
- PKM (pyruvate kinase M1/2)
- FNDC3B (fibronectin type III domain containing 3B)
- GCLC (glutamate-cysteine ligase catalytic subunit)
- GPRC5A (G protein-coupled receptor class C group 5 member A)
- LRP1B (LDL receptor related protein 1B)
- EEF1G (eukaryotic translation elongation factor 1 gamma)
- CYP24A1 (cytochrome P450 family 24 subfamily A member 1)
- LDHA (lactate dehydrogenase A)
- NPAS2 (neuronal PAS domain protein 2)
- TBC1D8 (TBC1 domain family member 8)
- KCNMA1 (potassium calcium-activated channel subfamily M alpha 1)
- CAV1 (caveolin 1)
- PDE4D (phosphodiesterase 4D)
- KRT7 (keratin 7)
- MYH9 (myosin heavy chain 9)
- ACTG1 (actin gamma 1)
- SMAD3 (SMAD family member 3)
- LAMC2 (laminin subunit gamma 2)
- PTPN12 (protein tyrosine phosphatase non-receptor type 12)
- CCNL1 (cyclin L1)
- AKR1C1 (aldo-keto reductase family 1 member C1)
- AGAP1 (ArfGAP with GTPase domain, ankyrin repeat and PH domain 1)
- CAV2 (caveolin 2)
- MXD1 (MAX dimerization protein 1)
- FLNB (filamin B)
- PGK1 (phosphoglycerate kinase 1)
- SCEL (sciellin)
- PLEC (plectin)
- RAB27B (RAB27B, member RAS oncogene family)
- NCOA3 (nuclear receptor coactivator 3)
- SRRM2 (serine/arginine repetitive matrix 2)
- B2M (beta-2-microglobulin)
- FAM13A (family with sequence similarity 13 member A)
- RNF213 (ring finger protein 213)
- GRB10 (growth factor receptor bound protein 10)
- KRT18 (keratin 18)
- KCMF1 (potassium channel modulatory factor 1)
- BIRC3 (baculoviral IAP repeat containing 3)
- SEMA4B (semaphorin 4B)
- ARRDC3 (arrestin domain containing 3)
- NDRG1 (N-myc downstream regulated 1)
- SLC7A11 (solute carrier family 7 member 11)
- RICTOR (RPTOR independent companion of MTOR complex 2)
- SLCO4A1 (solute carrier organic anion transporter family member 4A1)
- EFNA5 (ephrin A5)
- LIMCH1 (LIM and calponin homology domains 1)
- SLC2A1 (solute carrier family 2 member 1)
- ARGLU1 (arginine and glutamate rich 1)
- MACF1 (microtubule actin crosslinking factor 1)
- LAMB3 (laminin subunit beta 3)
- SPIRE1 (spire type actin nucleation factor 1)
- APP (amyloid beta precursor protein)
- NRIP1 (nuclear receptor interacting protein 1)
- CEACAM5 (CEA cell adhesion molecule 5)
- FTH1 (ferritin heavy chain 1)
- CEMIP (cell migration inducing hyaluronidase 1)
- HSP90AA1 (heat shock protein 90 alpha family class A member 1)
- EEF2 (eukaryotic translation elongation factor 2)
- ACSL3 (acyl-CoA synthetase long chain family member 3)
- AKAP13 (A-kinase anchoring protein 13)
- PARD3 (par-3 family cell polarity regulator)
- EGLN3 (egl-9 family hypoxia inducible factor 3)
- CNOT1 (CCR4-NOT transcription complex subunit 1)
- ABCC3 (ATP binding cassette subfamily C member 3)
- KRT19 (keratin 19)
- ENO1 (enolase 1)
- HERC4 (HECT and RLD domain containing E3 ubiquitin protein ligase 4)
- IGFBP5 (insulin like growth factor binding protein 5)
- RNASEH2A (ribonuclease H2 subunit A)
- MCL1 (MCL1 apoptosis regulator, BCL2 family member)
- HOOK2 (hook microtubule tethering protein 2)
- ABCC1 (ATP binding cassette subfamily C member 1 (ABCC1 blood group))
- MAP3K5 (mitogen-activated protein kinase kinase kinase 5)
- MSN (moesin)
- NUFIP2 (nuclear FMR1 interacting protein 2)
- ZMYND8 (zinc finger MYND-type containing 8)
- PHLDA1 (pleckstrin homology like domain family A member 1)
- SREBF2 (sterol regulatory element binding transcription factor 2)
- MAML2 (mastermind like transcriptional coactivator 2)
- ANKRD10 (ankyrin repeat domain 10)
- ANKRD12 (ankyrin repeat domain 12)
- KDM6A (lysine demethylase 6A)
- BZW1 (basic leucine zipper and W2 domains 1)
- SLMAP (sarcolemma associated protein)
- IFI6 (interferon alpha inducible protein 6)
- SMURF1 (SMAD specific E3 ubiquitin protein ligase 1)
- GNPDA1 (glucosamine-6-phosphate deaminase 1)
- NUP58 (nucleoporin 58)
- SEC61G (SEC61 translocon subunit gamma)
- SUMF1 (sulfatase modifying factor 1)
- CPE (carboxypeptidase E)
- LANCL2 (LanC like glutathione S-transferase 2)
- IMMP2L (inner mitochondrial membrane peptidase subunit 2)
- SP3 (Sp3 transcription factor)
- PSD3 (pleckstrin and Sec7 domain containing 3)

Decreased expression (100):
GAPDH, HSP90B1, FTL, TPT1, PTMA, CANX, HSPA5, EIF1, ELL2, BLZF1, ARL6IP1, ARIH1, TES, SPAG9, GOLGB1, NABP1, TMSB10, RABGEF1, PTGS2, RPS24, CD55, SLC9D1, MT2A, BRWD1, RPLP0,
ASH1L, PJA2, ZC3H11A, INTS6, OGA, RPS8, JMJD1C, LAMA4, SEMA3C, DSCAM, ERRFI1, RPLP1, IER3, MORF4L2, RPL31, TXNRD1, HBP1, RPL12, GM2A, KDM3A, COXFA4L3, HDLBP, PNRC1, TPTEP2-CSNK1E, TBC1D22A,
RPS3, H1-0, NSUN6, BTG1, SYAP1, RAD21, P4HA1, VMP1, RPS27A, SCLT1, NR4A2, NPM1, MYO6, RLF, RPL19, ANKLE2, RPS25, TAOK1, CCNI, BMAL2, LRCH3, MXI1, ZC3H12B, BIRC2, ECD,
IRF1, ITGB1, ARHGAP5, KMT2A, RPS12, TMEM87A, ENSA, RNMT, NR4A3, RPS6, RBPJ, NF1, UBR5, MKI67, SENP5, RPS23, NIPBL, FAM110C, BPTF, ADAM32, EZR, ATP1B3, SIK3, CCNH, KANSL1L
